Organism: Homo sapiens
Source: Harmonizome dataset LINCS L1000 CMAP Signatures of Differentially Expressed Genes for Small Molecules
Set type: small molecule perturbation
Association: gene-small molecule associations by differential expression of gene following small molecule perturbation
Measurement: gene expression by L1000 assay

Increased expression (148):
1060P11.3, ADH1B, ADIRF, AGT, AKR7A3, ALB, ALDH1A3, ALDH5A1, AMBP, APOC2, APOLD1, AQP1, ASPN, ATF3, AZGP1, BEX4, BHLHE40, BHMT2, BIRC3, BST2, C1orf54, C3, CAV1, CCL4, CCL8,
CCN1, CD59, CD74, CD93, CDKN1A, CFB, CFI, CLEC3B, CPE, CPVL, CRISP3, CTSO, CXCL10, CYBRD1, CYP4B1, DLX2, DNAJC6, DNTTIP2, ECM2, EGR1, EGR3, EIF5A, ENC1, EXPH5, FBLN1,
FCER1G, FEZ1, FGF13, FOSB, FOSL1, FXYD3, GADD45A, GATA2, GATM, GC, GHR, GLUL, GPM6A, GPM6B, GPNMB, GPX1, GSTM3, GUCY1B1, H1-2, HBE1, HLA-B, HLA-E, HMOX1, ICAM1, ID4,
IER5, IFI30, IFI6, IFITM1, IFITM2, IGFBP7, IGL, IKZF1, IL6, ISG15, JAM2, LAMP1, LEF1, MAFB, MAN1C1, MEF2C, MGP, MPPED2, MT1E, MT1F, MT1G, MT1H, MT1HL1, MT1M, MT1X,
NGRN, NR4A2, OPTN, ORM1, PEG3, PIK3R3, PLAAT4, PLAT, PRDX2, PRKAR2B, RAC2, RBP1, RCAN1, RNASE1, RNF128, RPL31, RPS5, SATB1, SCUBE2, SELENOP, SERPINA3, SERPINA5, SERPINE1, SERPINF1, SESN1,
SMARCA4, SORD, SPARCL1, SSBP2, SSPN, SULF1, SULT1A1, TACSTD2, TF, THY1, TIMP3, TJP2, TKTL1, TMOD1, TMPRSS3, TMSB15A, TMT1A, TSPAN7, VWA5A, ZMAT3, ZNF264, ZNF91, ZSCAN18

Decreased expression (55):
ADGRE5, AKR1B10, ALDH1A1, ATP1B1, AURKA, BASP1, BLMH, CANT1, CASP7, CCNA2, CCNB2, CDC25B, CEACAM5, CEP15, CMAHP, CTBP2, CXCL14, DDIT4, DKK1, DPYSL2, ECD, ECT2, GINS1, GLOD4, H1-0,
HMGCS1, HPGD, HSPA1A, HSPA2, HSPA8, ID2, IGFBP4, LXN, MALL, MAP7, MED1, MELK, MTUS1, NUP85, PAPSS2, PBK, PLCB4, PMM2, POLE2, PSMG1, RAB4A, RFC3, RGS2, RXYLT1, S100A7,
ST3GAL5, TMPO, TOP2A, TXLNA, ZNF395

Gene set: BRD-K19220233_JNK-9L_A549_24_h_3.33_um
